# ATXN7L3B

Organism: Homo sapiens
Source: CM4AI KOLF21J CRISPRi Gene Perturbation Atlas, Harmonizome

Up-regulated genes (245):
ACADL, ACSM5, ACVRL1, ADAM18, ADH1A, ADORA3, ADRB3, AGPAT5, AKR1C2, ALOX15, ANKRD2, ANKRD30A, ANKRD30B, ARMCX5-GPRASP2, ASB17, ASB9, ATP5MK, C11orf91, C13orf46, C2CD4B, C2orf78, C2orf80, C9orf43, CCDC154, CD19,
CD22, CD6, CD79A, CEP295NL, CFAP107, CFAP206, CFAP45, CFAP54, CFHR4, CHRNG, CIROP, CMTM5, CNTN3, CNTNAP3C, COL11A2, COL5A2, COL6A3, CREBRF, CRHR1, CSNK1G1, CST7, CTXN2, CYP2A6, DACT1, DCLK3,
DENND1A, DHX8, DLGAP2, DLK2, DMD, DNAAF8, DNAH1, DNAJC22, DNMT3B, DRC7, DRD2, DSG3, DVL2, EBLN2, ELL3, ELN, EMP2, ENDOU, EPO, EPX, ERMN, ERVH48-1, FAM81B, FAM86B2, FBXL8,
FFAR4, FGL2, FOSB, FOXE1, FXYD3, GABRA4, GAD2, GCNT3, GDNF, GDPD3, GFI1, GGT5, GHRH, GIGYF2, GINM1, GMFG, GNAT3, GNRH1, GPR149, GPR161, GPR22, GRID2, GRP, GSTM5, GTPBP2,
GXYLT1, H2BW2, H3C13, HBZ, HLX, HSD17B13, HUS1B, IFIT1B, IL17REL, IL18R1, IL40, IQSEC3, ITGA8, KCNA4, KCNE2, KCTD1, KDM5C, KLHDC1, KLHL6, KLK7, KRT81, LBP, LCN15, LCP1, LKAAEAR1,
LOC124903317, LPAR5, LPCAT2, LRG1, LRRC31, LRRD1, MACC1, MAGED4, MANBAL, MAP2K3, MEST, MNX1, MROH2B, MTF2, MYADML2, MYF6, MYOM2, NAT1, NCKAP5, NCR3, NIBAN1, NKX6-1, NLRP1, NMNAT1, NOXRED1,
NR1H3, NT5C1B, NUAK1, NUP58, NUTF2, OASL, OLAH, OLFM2, OR2A25, OR2L2, OR51B5, OR52H1, OR56B2, PAX8, PCDHGB2, PDE6A, PENK, PGA3, PGA5, PGK2, POMC, POU2AF1, PRDM16, PRR23A, PRR35,
PTGS1, PTK6, PTP4A1, PTPMT1, PTPN9, RAB9B, RBP4, RFX6, RNF183, ROBO4, RPP25, S100G, SAG, SBK3, SCGN, SELL, SERPINB3, SGPP2, SIGLEC11, SIGLEC15, SLC22A1, SLC28A3, SLC2A9, SNAP23, SOST,
SPAG16, SPANXN4, SPDYE11, SPMIP11, SPNS3, SST, STAP1, STARD6, STOM, SUN3, TAL2, TAS1R2, TAS2R19, TAS2R46, TCF21, TEDC2, TEKT2, TEX52, TKTL1, TMA7B, TMEM132B, TMEM176A, TMEM40, TMEM45B, TMEM53,
TNMD, TPSB2, TRADD, TRERF1, TRIAP1, TSPAN1, TSSK4, TTC24, TTLL13, TUBA8, UBQLNL, UCP3, VAV1, VXN, WBP11, WFDC10A, ZDBF2, ZIC4, ZNF142, ZNF648
